# CRCGN011_HEPG2_24H:D17

Organism: Homo sapiens
Source: Harmonizome dataset Carcinogenome Chemical Perturbation Carcinogenicity Signatures
Set type: small molecule perturbation
Association: gene-small molecule perturbation associations by differential expression of gene following small molecule perturbation
Measurement: gene expression by L1000 assay

geranyl acetate 2.48 um perturbation at 24 h in HEPG2 (Carcinogenome)

Increased expression (57):
KLHL21, GPATCH8, CYCS, LCN2, CIAO3, PHKG2, ATP11B, RELB, EGF, E2F2, PEX11A, NUDT9, MYLK, STAP2, SSBP2, AMDHD2, VGLL4, ABHD4, SRC, CBR3, GNG7, ACBD3, AKT1, GDPD3, SMIM5,
SART1, KLHL36, GNL2, MAST2, HDAC5, CYB561, RNFT1-DT, RRS1, DMRT1, MROH7, CAPN5, CLMN, P3H3, LGALS4, CEP57, MRPS15, PPP2R3B, ITPKC, CLCNKA, UMOD, PTGFR, PLEKHG6, SLC12A1, HOXD10, NINJ1,
SFRP1, GAS1, SLC5A1, PGAP6, EIF3CL, PLAAT2, MMP10

Decreased expression (24):
- LDHD (lactate dehydrogenase D)
- IARS2 (isoleucyl-tRNA synthetase 2, mitochondrial)
- COG2 (component of oligomeric golgi complex 2)
- GDF15 (growth differentiation factor 15)
- HSD17B11 (hydroxysteroid 17-beta dehydrogenase 11)
- CASP3 (caspase 3)
- ITGAE (integrin subunit alpha E)
- DNAJA3 (DnaJ heat shock protein family (Hsp40) member A3)
- GNAS (GNAS complex locus)
- CCNB2 (cyclin B2)
- IFT46 (intraflagellar transport 46)
- RAD51C (RAD51 paralog C)
- HBE1 (hemoglobin subunit epsilon 1)
- TNS3 (tensin 3)
- CENPE (centromere protein E)
- GRWD1 (glutamate rich WD repeat containing 1)
- AHR (aryl hydrocarbon receptor)
- RHOB (ras homolog family member B)
- HLA-DMA (major histocompatibility complex, class II, DM alpha)
- LRPAP1 (LDL receptor related protein associated protein 1)
- CYP1A2 (cytochrome P450 family 1 subfamily A member 2)
- NDFIP1 (Nedd4 family interacting protein 1)
- SNX11 (sorting nexin 11)
- MAPK1 (mitogen-activated protein kinase 1)
